Organism: Homo sapiens
Source: CM4AI KOLF21J CRISPRi Gene Perturbation Atlas, Harmonizome

Up-regulated genes (252):
SRGN, IQCC, MBD4, UTP6, TMEM102, SLC17A7, PRSS41, STAB1, PCDHGA11, CCDC60, LOC124906010, GPR20, EFCAB5, GABRR2, LDLRAD2, UBE2A, PPP1R27, SYCP1, MYL7, DCAF4L1, GJA9, S100A14, CAPN3, HHEX, EPOP,
NOBOX, COL21A1, FBXO39, ATP2C2, PAXBP1, TAFA1, CCDC74B, CCL5, PTGDS, SERPINB4, TMPRSS12, DUSP10, SBSPON, NKX2-6, UGT1A8, SHD, GBE1, KRABD3, LIPH, LBHD1, H3C13, FAM13C, IL15RA, OMG, CIMAP2,
GPHA2, RSPH4A, NFKBID, DNAJC5G, ARMCX6, FABP1, ENPP3, ZPBP, GRIN2C, ZMYND12, GHR, APELA, OXGR1, ZMYND15, CALCOCO1, SALL4, ESRRB, PTPRB, SLC22A9, TRPV5, LYNX1, NLRP7, DACT3, RELN, ANGPTL5,
ADAMTS1, PTGR3, ACAT2, ACSS2, COL8A1, OPN1SW, SHCBP1L, CD34, MAGEA4, MAGEF1, ATP6V0A4, APOBEC3G, GALR3, SPDEF, MANSC1, SNPH, IGFL4, TMEM132D, ZAR1, ACE2, GRAPL, ZNF266, CHST7, FXYD5, CYP27B1,
TMEM236, FAM3B, SLC16A6, MPPED1, NEU1, MUC1, RIBC1, TBX1, DYDC1, PCDHGB2, HMGCS1, LSS, SLC39A4, NLRP8, APBB1IP, CDK5, MSX1, SULT6B1, CDHR2, GREP1, PCDH8, SLC16A8, LRRC45, ACOT1, NSMCE1,
ANKRD31, ATG4A, NMUR2, MYO1A, ZAP70, LIMS2, BBS7, GMNC, PTGFR, SPDYE2, KCNJ13, ACADL, SCIMP, HTR1E, RAMACL, DAGLA, SMIM31, PMP2, ACSL6, POTEF, DNAH6, ANKK1, PCDH20, TRPV2, TNFSF4,
TMEM132E, UPP2, GOLGA8R, HMX2, MAP1LC3C, GLRA1, MXRA5, KIF20A, ITPRIPL2, HMGCS2, UPK3A, SMIM22, GET4, RIN1, BRDT, DNAI2, SWAP70, TDRD10, TBX10, VCX, ERG28, C1QTNF1, EBP, DNAJC28, EBI3,
IQUB, CCDC175, SIAH3, IL10RA, ASCL5, CPZ, TTLL2, ADRA1D, MYLK4, HMGB4, IGSF6, SPINK13, AVIL, LMX1B, FDFT1, SLC6A12, CD70, PTH2R, GALNT9, GABRA6, LANCL3, AANAT, TREH, IZUMO3, SMCO2,
SOX10, SLC52A1, PNMT, SLC37A3, MAB21L1, ISM2, GPR34, WFDC8, GNAT3, COLEC10, PKD2L1, CNTN2, C22orf15, PRSS51, BLNK, MFAP4, CPNE5, IL19, HSD3B7, ZBBX, B3GNT5, F2, TMEM98, PTGER4, WDR54,
PFKFB1, NUDT17, FXYD3, ZNF99, PHETA2, BMP2, MPP4, SMPD2, ACLY, LMOD3, SLC8A3, CHPF, CLDN7, DMC1, ANKS4B, KLHL35, ABLIM2, CRX, CRYGB, C10orf88, DEFB108B, NYAP2, AP1G2, MUSK, MRPL49,
PLK5, OR2B6

Silenced gene: MVK
